CPC012 PC3 6H-BRD-K71935468-10.0
Homo sapiens, Enrichr library LINCS L1000 Chem Pert

Set type: genes differentially expressed after treatment with a drug or compound
Resource: https://clue.io/

Up-regulated or higher (47):
ZNF586, NXT1, HSP90B1, CDV3, TRAPPC3, HLTF, BATF, NREP, ATP2B1, GRTP1, DDX17, DSC3, ASIC2, HSPH1, CCL25, HNF4A, DNAI2, BSPRY, CLDN7, ATP6V0C, CDHR1, DICER1, PHKB, ZNF287, LARP1,
PHGDH, CCR9, NUDT7, HLF, NOS3, PLXDC1, ASXL2, KCNQ2, ADH5, ANKRD26, SYK, DCUN1D4, RFX1, EMC7, ABHD2, MELK, HEBP1, PTK2B, IGHM, G6PC2, ARHGEF6, AURKA

Down-regulated or lower (29):
- ABCC6 (ATP binding cassette subfamily C member 6)
- ABCC8 (ATP binding cassette subfamily C member 8)
- ADM (adrenomedullin)
- AOX1 (aldehyde oxidase 1)
- ARHGAP33 (Rho GTPase activating protein 33)
- ARID5B (AT-rich interaction domain 5B)
- ASB9 (ankyrin repeat and SOCS box containing 9)
- CLEC7A (C-type lectin domain containing 7A)
- COL6A2 (collagen type VI alpha 2 chain)
- COPB2 (coat protein complex I subunit beta 2)
- CUL4B (cullin 4B)
- DECR2 (2,4-dienoyl-CoA reductase 2)
- EIF5A (eukaryotic translation initiation factor 5A)
- ETHE1 (ETHE1 persulfide dioxygenase)
- GNPDA1 (glucosamine-6-phosphate deaminase 1)
- HBB (hemoglobin subunit beta)
- HHLA1 (HHLA1 neighbor of OC90)
- HNRNPL (heterogeneous nuclear ribonucleoprotein L)
- ITCH (itchy E3 ubiquitin protein ligase)
- LHX1 (LIM homeobox 1)
- LMX1B (LIM homeobox transcription factor 1 beta)
- MAPKAPK2 (MAPK activated protein kinase 2)
- MPP3 (MAGUK p55 scaffold protein 3)
- PRPF18 (pre-mRNA processing factor 18)
- RECK (reversion inducing cysteine rich protein with kazal motifs)
- SMAD3 (SMAD family member 3)
- TEAD3 (TEA domain transcription factor 3)
- WDR7 (WD repeat domain 7)
- ZYX (zyxin)
